Set: FREM2
Species: Homo sapiens
Database: Harmonizome dataset CM4AI KOLF21J CRISPRi Gene Perturbation Atlas
Description: FRAS1 related extracellular matrix protein 2. This gene encodes an integral membrane protein containing numerous CSPG (chondroitin sulfate proteoglycan element) repeats and Calx-beta domains. The encoded protein localizes to the basement membrane, forming a ternary complex that plays a role in epidermal-dermal interactions. This protein is important for the integrity of skin and renal epithelia. Mutations in this gene are associated with Fraser syndrome. [provided by RefSeq, Apr 2014] (NCBI Entrez Gene Database, 341640)
Set type: gene perturbation
Association: gene-gene perturbation associations by differential expression of gene A following perturbation of gene B
Measurement: gene expression by RNA-seq

Increased expression (268):
TNFSF13B, COL20A1, CD5, LY86, TSHB, CEMP1, CARD16, SLC5A7, WDR87, VWA5B2, A4GALT, KNG1, KLRK1, UPK3B, HLX, CFHR4, PRB2, LIPJ, LIPK, KLK1, TAS2R39, FRMD7, FPR1, ARHGDIB, SLC22A16,
MAP3K6, OVGP1, NTRK2, TMEM176B, HGD, MOGAT3, CD68, CRH, DLL4, MUC22, TREML2, IL2RA, DIO1, SPHK1, HMX1, ABCA4, SPAG6, RGPD3, CDH6, ADAMTSL5, OR2B6, SLC25A45, NPSR1, MEI1, MSC,
OLFM4, TUBB1, MFAP5, GPR22, ALPK2, REN, C11orf87, UPP2, FAM90A12, MYH6, MGAM, ACER1, DNAAF1, KRT86, FIMP1, PLCZ1, SLC2A5, LMNTD1, TMPRSS7, PROX2, IFIT1B, ALX4, OR10H1, PTH1R, ACKR5,
LITAFD, LRRC8C-DT, C17orf113, LOC124903372, GREP1, DYNLT4, KASH5, ATOSB, CCN3, CFAP65, NIBAN3, TRIM31, CYLC1, CELA2A, APOBEC4, MIA, MYH15, ADGRG1, S1PR1, CXCL16, LOC124909439, AXDND1, CLIP4, DAO, VSX2,
RGS22, PGA5, LGSN, PIRT, DOK7, ZNF441, REP15, ZNF705G, TAF1L, F5, GATA2, LRRN4CL, PRG3, ABCB11, ASIC4, DEFB1, CALML5, IL21R, TAF7L, CLEC4G, ALDH3B1, RSPH10B, ENTPD3, PCDHGA2, LYL1,
TEX12, DMRTA2, BEAN1, DPRX, RETNLB, OR1B1, ACVR2B, GNG8, PHOSPHO1, NPPA, CH25H, CEBPA, CERKL, AQP4, AQP6, MUC17, MESP1, IL9R, CASQ1, HLA-DMB, SP140L, ADAM18, GBX1, CCDC78, DRC1,
SYT4, ZNF831, GJC2, GOLGA8K, SERPINB7, NAT2, ARL13A, CRYBA1, PRSS37, PRH2, INSM1, PRTN3, SLC6A20, ATP10B, SH2D1A, PHGR1, IGIP, BRDT, ANKRD31, SLC10A6, NUTM2A, OR14A16, NLRP4, LHX6, SGCG,
SLC7A4, NEUROD2, IRX4, CD226, PXT1, CLNK, GPRC5D, ARGFX, SLX1A, SLC24A4, ACKR1, NUTM2G, GREM2, BIN2, SMCO3, UPK2, DRC3, TUBA4B, ASTE1, QRICH1, GYS2, MROH1, MOV10, MUC4, RANBP17,
PDE6B, NAA40, HSPG2, STARD7, BRD4, NAF1, LRRC3B, SNIP1, ZNF878, TRAF2, EMC10, CCNC, ARSL, MSANTD7, ALMS1, YRDC, INPP5B, SOX13, SMUG1, ECI1, GLRB, H3-7, NPIPA6, IGSF23, EPHA3,
SPESP1, CXCL17, MSR1, TET2, RNF25, FBXL14, KTN1, LRFN5, CCDC6, BLVRB, RAB11B, LEFTY1, POLR2B, RBPJ, MGAT1, IGBP1, STIP1, CCKBR, TMEM51, NXT1, CRABP2, MT1X, GIGYF2, EED, RPH3A,
SMAD1, ZNF207, NKAP, FBXO31, TMEM69, TRIML2, FNBP1L, CHST7, GSDMD, CLIC4, HADH, SLC19A1, EPHB2, DCUN1D1, EML1, GABRQ, KIAA0753, C1orf94

Decreased expression (123):
IGSF22, FAM181B, BLOC1S3, CATSPER4, LGR5, TRAF3IP3, KCTD4, DISP2, DDX4, SLC37A2, FRS3, ZNF471, ELFN1, MCHR1, ALX1, CCDC92, C7orf78, REC114, DUSP10, MTMR11, TRIM72, F7, NHLH1, CR2, COL15A1,
HEY1, VCX, PDCL2, G0S2, DAPL1, SDR42E2, INCA1, CTXND1, GRIN3B, GDPD2, PLD6, SMIM17, PCDHA11, NDNF, HSD17B8, HDAC10, DCLK3, PHOX2A, HPD, SERPINB4, DNAAF19, DCT, PDE3A, APCDD1, EIF4E,
NFKBID, GNAI3, MTPAP, ATP1B2, CCDC142, SPATA24, FANCF, ZNF615, CA13, KIAA0040, PCYT1A, TCF7, MAPRE3, VEGFB, LRPAP1, OTUB2, ATP8A1, HS2ST1, SLC25A28, RMND5A, FAR2, WIPI1, CEP112, TBX19, TRAF6,
KNOP1, FAM177A1, MRPL55, SETD9, IL23A, HOGA1, MASP1, DOC2B, GID8, AGER, SBK2, HSPA12B, RGN, UPF2, NARS2, ANGPTL4, HLA-DRB1, H4C1, MPRIP, NR2F6, USP10, POFUT3, SASH1, EP400, PPP2R5A,
HNRNPA1L2, SPRED3, DGLUCY, PIPOX, ZNF322, BORCS7, FREM2, MTERF2, RFTN1, UBA3, GSN, CNOT9, CSNK2A1, RPL23A, FAM234B, ZNF677, SMCR8, INMT, SNRNP25, SETD3, CLCN4, SCD5, ARHGAP1
